ARHGAP25
Homo sapiens, Harmonizome dataset LINCS L1000 CMAP CRISPR Knockout Consensus Signatures

Rho GTPase activating protein 25. ARHGAPs, such as ARHGAP25, encode negative regulators of Rho GTPases (see ARHA; MIM 165390), which are implicated in actin remodeling, cell polarity, and cell migration (Katoh and Katoh, 2004 [PubMed 15254788]).[supplied by OMIM, Mar 2008] (NCBI Entrez Gene Database, 9938)

Link: https://ncbi.nlm.nih.gov/gene/9938
Set type: gene perturbation
Association: gene-gene associations by differential expression of gene A following perturbation of gene B
Measurement: gene expression by L1000 assay

Increased expression (250):
ID4, FKBP14, ASCL1, HS2ST1, IFITM1, ADD3, BAMBI, XPO7, RCAN1, LTF, IGFBP2, ENC1, CCNF, LGALS3, TXNIP, HS3ST1, RARRES1, TMEM47, NREP, CDC20, DIRAS3, GLUL, DLK1, TARP, SLC15A2,
AQP1, MNAT1, FAR2, RGS4, ACTA2, LTBP1, NR2F1, GPM6B, PIP5K1B, S100A8, MYB, PDE4B, NIPSNAP2, NTRK2, ANXA6, PTPRN2, PCP4, PDE4D, GSTP1, NFAT5, CSRP3, NUCKS1, AQP4, IMPDH2, CREB3L2,
LRRC17, PCYOX1L, GPSM2, TRPS1, SNAP25, MMP12, NME5, DDX11, IGLL1, HOPX, DPEP1, SLC4A1, TGFBR3, GCA, CXCL12, UNC13B, DDHD2, SLC16A4, LAPTM5, FAM171A1, ZNF652, RPS4Y1, PPM1H, DLGAP5, DPYD,
FKBP10, COG7, SPARC, KDELR3, ARID4A, SH3YL1, HBD, ACP5, PHLDA1, SNCA, KCNJ2, ERLIN2, EFEMP1, IDH2, ALOX5AP, SELENBP1, MXRA7, PLEKHB1, SUCLG2, NTS, GOLPH3L, SCG5, MED22, SMARCD2, WWTR1,
PRKCA, GPM6A, B3GNT2, MAGED1, FKBP9, MYBPC1, SIPA1L1, COL1A2, SMYD3, NRN1, TRAPPC3, BDH2, PRUNE2, SYT1, TNNT1, HLA-F-AS1, SORL1, SMS, DOK5, BCL2A1, ATP10B, FBXO34, ALAS2, FMO2, CD320,
MT1E, HAS2, MSRB2, UQCR10, ADGRL2, GPD1L, PNMA8A, NR2F2, CA11, CDH11, ADI1, PDP1, ANK2, SIRT3, ELF5, PIK3R1, TIMM9, MRPL40, CARMIL1, BIN1, PCSK1N, MRTFB, ITGAE, NFIB, EFNB2,
SPIN1, SCARA3, NIPSNAP1, SLC25A12, IGFBP5, FNTA, IFITM2, SLC39A4, MAGEA3, TPM2, CPOX, ZNF124, CYB5B, ZNF426, PIR, ERAP2, LPAR6, DLST, PUDP, DRC9, LYVE1, B4GALT5, PRPF4, MTHFD1, PPP3CB,
AKR7A2, ZFP36L2, WT1, IL2RG, TMEM106B, WIF1, PADI2, CEACAM5, OSBPL1A, CLU, XPNPEP1, CXCL5, NME4, CCNA2, NDRG3, HDDC2, WNT5A, SLC7A8, C8orf33, TMEM100, SNX11, PPP1R3C, EPB42, SASH3, TIPRL,
P3H4, NR1D2, ALCAM, NPRL2, COLEC12, UBE2C, CCNB2, OAT, BHLHE40, HOXC10, HSDL2, CSRP2, GALNT1, TTC19, ZNF430, PGAP3, NFATC3, CDKN1B, B3GNT1, SH3BGR, SLN, ARHGEF9, ERBB2, ITGB3BP, PDZD8,
CHEK2, EMX2, PUF60, FKBP1B, PRF1, SNAPC3, PLAGL2, TBX2, FAM107A, PRKCQ, GPX7, CCL18, TMEM260, KCNE4, MRPL17, SCRG1, NUDT21, CNOT4, F8, NEBL, MPP1, COX15, CITED2, RBBP4, FBLN5

Decreased expression (249):
SLC38A1, AKR1B10, HSPA1A, PERP, KRT8, CNPY3, AMDHD2, MAN2A1, COL15A1, HOMER2, HSPA6, L1CAM, XIC, SLC38A2, S100A10, ASPN, ALB, CALML5, DDX21, CA2, PON3, APOB, PLAAT3, AKR1C2, HSPB8,
GPR87, MYO1B, CST6, AKR1C1, SCGB2A2, TM4SF1, TPSAB1, SGK1, NPTX2, ISG15, SCGB1D2, TYMP, SERPINA1, FIS1, KRT7, COL6A2, LRRFIP1, MIR22HG, SFN, PCK1, DHRS2, CD55, PLK2, FGG, UGT2B15,
CXCL10, SERPINA5, SKIC2, PAWR, C4BPB, KLF6, FASN, UCP2, CAMK2N1, NVL, HSD17B2, CXADR, RNF128, STK10, LRRC1, DSP, AMBP, INHBB, AZGP1, SPON2, CLEC2B, S100A2, TMSB15A, LYN, TM4SF4,
SERPINA3, ACSL1, FGFR1, SCGB2A1, OLFML2A, ZBTB35, CLTB, TTR, UGT2B28, GPX3, TFRC, ATF3, MBOAT7, EEF1A2, MORC4, F5, CDA, KRT16, CD40, GPC3, APOD, UGT2B4, APOC3, MAPK6, APOA1,
REXO2, YBX3, APOA2, GBA1LP, LAMB3, APOH, ERBB3, TGFBI, SOWAHC, COL18A1, ORM1, RARRES2, AEBP1, JCHAIN, AHSG, MET, F2RL1, GAL, H1-2, GNA11, MX1, KLF4, GREM1, SERPINB4, PIEZO2,
IRF8, POLR2D, CLDN1, CXCL9, RGS5, MAP7, RGCC, LGALS4, BIRC3, PXDC1, CCNB1, IRF7, PKD1P1, AMIGO2, SPINK1, IGFBP1, CTSA, ANXA5, PLXNC1, FHL2, FADS3, SLC39A14, SH3BP4, RUFY3, KRT6A,
FILIP1L, KRT17, NAGK, GABRE, TSC22D1, TAGLN2, PLA2G2A, ETFB, RRAD, PMEPA1, EMP1, DUSP10, IL11, ABCC2, ACTN4, NUAK1, ITIH2, SLCO4A1, SERPIND1, MGAT4B, INA, SHTN1, FGB, PXDN, ZNF281,
KRT18, LRRC15, CDKN1A, BHMT2, PEG10, TCP1, CORO1C, MGLL, CCDC88A, SLC38A4, CNBP, SLC20A1, SIK1, RTN4, NCOR2, TAF9, WARS1, PPP1R15A, RND3, GNMT, CYP2C8, PHLDA2, ASS1, HSPG2, ERBIN,
SERPINA7, FDX1, SNAI2, SMPDL3A, SLCO3A1, NXN, SERPINC1, ASGR2, SLC25A6, ADIPOQ, TFPI2, H2BC12, F13B, CDV3, DNAJB2, ELOVL5, H2AC6, RAB7A, GLA, AIM2, DPYSL2, TSC22D2, ATP6V1A, PON1, DSTN,
HEBP2, BAAT, CDK2AP1, NCOA3, TMEM45A, SULT2A1, ASPH, MCM2, UGT2B17, DST, DSG1, MAP7D1, REC8, POU2AF1, HGD, CPB2, CHAC1, BEX4, RUFY2, C3orf52, AKR1C3, COL7A1, ARL14, SLC43A3
